Organism: Homo sapiens
Source: Enrichr library LINCS L1000 Chem Pert Consensus Sigs
Set type: genes differentially expressed after treatment with a drug or compound
Resource: https://maayanlab.cloud/sigcom-lincs/#/Download

Up-regulated or higher (246):
AASDHPPT, ACD, ACOT9, ADIRF, ADRA2A, AKAP7, AKR7A2, AKR7A3, ALCAM, ALDH4A1, ALOX15B, ALOX5, ANXA3, APMAP, ARHGAP29, ARPP19, ATP9A, BANK1, BARD1, BIN1, BOP1, BRINP3, BST2, CADM1, CALML3,
CAP2, CAST, CCL19, CCL21, CCNL2, CD44, CDC123, CDC42EP4, CDC45, CDKN1B, CHI3L1, CHRNA3, CHST15, CIAPIN1, CIDEA, CKM, CLIC3, CLU, CNP, COL14A1, COQ8A, CRELD2, CRYAB, CSRP3, CXCL13,
CXCL14, CYB5A, CYP4B1, DCK, DDX3Y, DEPDC1, DHRS2, DIO2, DLX2, DNAJA3, DNAL4, DOK5, EAPP, EIF1AY, EMP2, ENO1, ENPP1, EPHA4, F3, FABP7, FASN, FHL1, FNBP1L, FRS2, FSD1,
FSTL1, G0S2, GAD1, GBE1, GBP1, GCA, GFAP, GJA1, GLIPR1, GNAI1, GNG11, GNG12, GOLIM4, GPAA1, GPM6A, GSDMD, GSPT2, GSTM3, HAT1, HEATR1, HEXB, HMGB2, HOMER1, HOPX, HSPA8,
ID4, IFT25, IFT57, JRKL, KCNE4, KCNJ16, KDM5D, KLK5, LAMP5, LAPTM4B, LMNB2, LRP8, LRRC15, LRRC20, LSM5, LY96, LYPD1, LYPLA1, MAD2L1, MARCKSL1, MATN2, MB, MCM10, MCM5, MCUB,
MCUR1, MFN1, MLF1, MME, MMP16, MMP3, MRE11, MRGBP, MT1E, MT1F, MT1G, MT1H, MT1HL1, MT1M, MT1X, MT2A, MXRA7, MYBPC1, MYH2, MYL1, MYL2, MYOZ1, NADK, NLE1, NOTCH2,
NOTCH2NLA, NPY, NRIP3, NUP85, OLIG2, OPHN1, PAK1IP1, PCP4, PDE8B, PDIA6, PDLIM5, PENK, PEX11A, PISD, PON2, PPBP, PPIF, PPP1R3C, PRKDC, PRR7, PSD3, PSMA7, PSMD2, PSME3, PTGDS,
PTPRE, PXDN, PYGM, RAB13, RARRES2, RCN1, RCN2, RFC3, RFC4, RPA3, RPS4Y1, RPS6KA2, RRAS2, RUBCNL, RUVBL1, RYR1, S100A2, SACS, SCG5, SCN3A, SCUBE2, SEC14L2, SERHL2, SIRT3, SLC25A17,
SLC25A24, SLC38A1, SLC5A6, SLN, SLURP1, SMAD1, SOX2, SPAG16, SPOCK1, SPRR2B, SRM, SRPX2, STC2, SUSD5, SV2A, SYBU, TALDO1, TBC1D9, TCL1A, TCTN1, TFPI2, THBS4, THY1, TMEM14A, TMEM14B,
TMEM164, TMEM165, TNC, TNFRSF11B, TNNI2, TNNT1, TRIP13, TSEN34, TTC39A, TXLNA, TXNDC9, UCHL1, VPS28, VTCN1, WNT5A, XPNPEP1, YPEL1, ZBTB18, ZBTB20, ZCCHC24, ZWINT

Down-regulated or lower (246):
A2M, ABCG1, ABCG2, ACOT13, ACOX2, ACTA2, ADA2, ADARB1, ADGRF5, ADH1B, AGTR1, AIFM1, AKR1B1, AKR1C3, ALDH1A1, AMMECR1, AMPD3, AQP3, ARL6IP5, ASPN, ASS1, ATF4, AUH, BAG1, BBC3,
BCHE, BLVRA, BRD2, C3, CA12, CA2, CACNA2D2, CAMK2N1, CANT1, CCL5, CCNB1IP1, CCR2, CD14, CDC25B, CDH1, CEACAM5, CEACAM6, CES3, CHMP4A, CHP1, COG7, COL15A1, COL1A1, COL1A2, COL4A5,
COL6A2, COPA, CP, CPM, CRABP2, CREB3L2, CREM, CTSV, CXCL10, CXCL5, CXCR4, CYP1B1, DEPTOR, DHPS, DMD, DNM1L, EHBP1, EML2, EML4, ENPEP, EPB41L3, EPCAM, ETHE1, FA2H, FAM117A,
FBXW2, FGB, FGF9, FNBP1, FOLR1, FTH1, FXYD2, GABRP, GALC, GALNT14, GALNT6, GCNT3, GGPS1, GNAQ, GNAS, GRB7, GSTA1, GYPC, HBD, HEBP2, HERC2, HIGD2A, HLA-DQA1, HMG20B, HMGN5,
HSD11B2, HSPA4, HSPG2, HYAL1, IER5, IGFBP2, IGFBP5, IGLL1, IPO13, IQGAP2, ISYNA1, ITGA4, ITGA6, ITK, ITPR2, IVNS1ABP, JUP, KDR, KLF5, KLRB1, KRT81, LBH, LEF1, LEPR, LETMD1,
LMO4, LPAR6, LUM, MAF, MAGEA3, MAGEA6, MAPKAPK5, MARK4, MAST4, MBNL2, MCOLN1, MFAP5, MGP, MGST3, MLXIP, MSMB, MTUS1, MUC13, MUC5B, MXRA5, MYO1D, NCALD, NOTCH3, NPRL2, NPTX2,
NQO2, NR4A3, NT5E, OLR1, OPN3, OSBPL1A, OXA1L, P2RX4, PCK1, PER2, PHLDA1, PHLDA2, PIEZO2, PIN1, PIN4, PIP5K1B, PITPNC1, PITX1, PLAT, PLEKHA1, PLIN2, PLPP1, PON3, POSTN, PPFIBP2,
PRAME, PROM1, PRSS8, PRTN3, PSMD9, PTCH1, PTGER4, RAD23B, RARRES1, RASGRP1, RBM34, RBPJ, RCAN2, RCBTB2, RFC2, RGCC, RNF128, RNF130, RPL36AL, RREB1, RUNX3, S100A8, S100P, SAP18, SCNN1A,
SEC62, SERPINB5, SERPINB9, SFRP1, SH3BGRL, SIGLEC1, SINHCAF, SLC27A2, SLC2A10, SLC2A3, SLC38A10, SLC39A8, SLC3A1, SLPI, SMAD7, SMC1A, SNAPC3, SNCA, SORBS2, SPINT2, ST6GAL1, STC1, TCTA, TENT5A, TFF1,
TFF3, TGM2, TM4SF20, TMED9, TMEM230, TNFRSF17, TNFRSF21, TNFSF10, TOMM20, TPD52, TRAPPC3, TRIB2, TUBB2A, UBAP2, UGP2, WDR7, WFDC1, WIPF1, YPEL5, ZKSCAN1, ZNF91

Gene set: Lobeline
